# Fludrocortisone-Acetate

Organism: Homo sapiens
Source: Enrichr library LINCS L1000 Chem Pert Consensus Sigs
Set type: genes differentially expressed after treatment with a drug or compound
Resource: https://maayanlab.cloud/sigcom-lincs/#/Download

Up-regulated or higher (241):
NDNF, PAX5, NFKBIA, LYZ, IRAK3, RAB5IF, MAP4K4, JMJD6, DDX21, KLF6, CRIP1, SERPINB5, RGCC, MT1M, TIE1, HIRA, PRAME, EIF5, GNPTAB, MEOX2, ZNF586, SIRPA, LMO2, SIGIRR, MAN1A1,
STUB1, NIPA2, KIT, SLC38A2, JPT1, VAT1, IPO13, CRABP2, PDK4, FBXO11, CPM, ARNT2, HOXC6, ALDOB, PCSK5, RAPGEF5, REG3A, ANPEP, GCNT3, SLC1A1, ASPH, EIF3A, MXI1, MFSD12, KCNN2,
MID1IP1, F13A1, LSM5, ARPC1B, RBM3, DPYSL2, MFAP5, MYO1B, DYNLT1, AEBP1, KRT14, ATP1B3, ABCA8, PER1, TSC22D3, ZFP36, AREG, SSBP2, TMEM164, TMSB15A, CASP10, BCR, CTDSPL, DDX3X, IL13RA1,
CCDC86, MBNL1, CDC42, METTL9, ACSL1, S100A9, GSPT1, TRAM1, PLIN3, MKNK2, NHERF1, ZFP36L2, AMD1, UBE2I, ADM, SLC4A4, MAT2A, LPL, ADCY9, IVNS1ABP, REG1A, DEPTOR, ATAD2, SAP30, ELANE,
ST3GAL6, EDEM1, LONP1, WASF1, RASA4, HEBP2, TSPYL5, P4HB, ALDH1A1, PRKAG2, KPNA2, NCOA6, GPR88, SGK1, HNRNPM, ZBTB16, DSC3, AHNAK, RNH1, UBE2E1, ELOVL2, ECHDC3, BEX1, MCOLN1, SLC6A8,
LAMB1, AZGP1, FABP4, SDC1, JADE2, TM4SF20, SIK1, PELI1, SLC25A6, DUSP1, NETO2, PRTN3, MAP3K11, NNMT, IRAK1, POLR3E, PDE10A, NME4, MS4A3, KLF9, EMCN, MN1, WTAP, SLC6A15, DYRK2,
PEX11A, RAD23B, NID1, YWHAB, PTP4A2, LPCAT1, SLC27A3, TOB1, ADGRL4, FKBP5, NPTX2, MMP2, FABP5, MSX1, CDH5, ANKS1A, ESPL1, TGFBR2, STK24, CA2, SNX13, GLRX, TGIF2, HACD2, ADGRF5,
PLSCR3, PRKCD, MPO, DPP4, TMEM204, DCPH1, CRK, NRGN, MFAP2, CXCL14, RREB1, SLC3A1, NOP10, UBE2S, FGFR2, RAF1, CDC25B, PLCB1, MALL, VGLL4, AGTR1, CD99, CD36, EZR, MAPKAPK2,
CEBPD, GSTA1, DDIT4, PON3, PCBP2, HSPG2, BID, GRB14, SFN, ZC3HAV1, PLIN2, SUV39H1, LY6E, F2RL1, CSTA, TMEM131L, FAM117A, USP3, HMG20B, HEY1, DNALI1, ITGA5, LRRC59, S100A10, SEC24B,
CA12, TIAL1, PAFAH1B1, SLC7A7, CDV3, SMC1A, PCBP1, FASTKD5, CDC20, S100A8, TBC1D9, INPP5A, TES, SI, CITED2, TMPRSS2

Down-regulated or lower (247):
MTCL1 IFITM1 SOX9 COL9A2 RNF167 KDM5D NR1D2 CCL4 CADM1 CSRP1 CLDN10 IGFBP3 APOBEC3B LIF RUBCNL CPVL GEM MEA1 XPO7 NUPR1 PPIF CCL20 KLK10 DLK1 HNMT
TXNDC9 ABCA1 SULF1 AIF1 BMP2 PAK1 EGR3 PLEKHB1 TCEAL9 APOC2 THY1 MYLK MYO7A SLC26A2 MOXD1 NCALD EPHA4 COPS7A PJA2 TMEM176A TNS3 BCL2A1 TAPBP BZW2 AMPH
CXCL10 CX3CR1 CXCL13 SCGB2A1 SNAP25 FERMT1 LY6G6D LGALS3BP MICAL2 BHLHE41 LHFPL6 LMO4 C1QL1 BASP1 SMAD3 IDO1 MID1 TNFAIP2 CD2 EGR2 SERPINI1 C1S CCL5 IL1B FANCL
ADAMTS1 APOBEC3G CCNA1 WFDC1 CHN2 NFE2L3 CTSH BCL3 PLCB4 IER3 EPHA3 CXCL8 CD8A OASL ATF3 IL2RB PGAM1 CXCL2 EIF1AY KRT17 LYPD1 MAMLD1 P2RY13 AMACR AMOTL2
SEMA3A C1R NKG7 SCARA3 CXCL11 DST NPTXR TSPAN5 DNAJB2 DNM3 GPRC5B GZMK CCR5 SNU13 PCLO GATA6 NPIPB3 BAG2 DNAJA3 ALOX5AP KLF5 GPX2 SERPINA1 RELB SCG5
ZBED2 TGM2 NFAT5 MMP12 KRT7 DMTF1 NAV3 VCAM1 KCTD14 PHYH GPNMB ATP2B4 PTN SESN1 LST1 PLPP2 CLU GYG1 NOX1 GZMB CST7 GZMA MATN2 SPAG16 TFF3
ID4 DEFB1 ADORA2B LRRC17 NMI COL16A1 ADAMTS5 QDPR TJP2 CREB3L1 CYBB ALDH1A3 IKBKE PRKACB KCNJ2 HES1 ENPP1 CLEC2B JCHAIN GAD1 COL6A3 FMOD HMGCS1 MMP7 PTPRD
COL14A1 C3 ASCL1 SEMA5A CCN1 BET1 SMCO4 EGR1 GBP1 OXR1 PER3 IFIT2 MEIS1 ERAP1 KRT23 ELF3 GSTT1 KCNE4 SPOCK1 MFGE8 TCEAL1 TMEM106B CDH6 DES CHI3L1
FXYD3 KRT18 CFB FLNC S100A2 TNC VSNL1 C2 SPARCL1 IFNG NTRK2 C1QA SEL1L3 XCL1 PADI2 NEBL FAIM2 NR2F1 IL1RN PCP4 TNFSF10 IGFBP5 DOK5 ZNF267 DMAC2L
TIPRL ZFAND6 FXYD6 HMGCS2 FOSL1 SDC4 FEZ2 KLK11 CTBS GPATCH8 TACSTD2 GPR65 TRIP6 TNFRSF11B PRKCZ CXCL9 SAMD4A AHI1 NAB1 GRIA2 RAP1GAP SUCLA2
